# BRD-K43620258_3,5-dichloro-2-hydroxy-N-(2-methoxy-5-phenylphenyl)benzenesulfonamide_U937_6.0_h_80.0_um

Organism: Homo sapiens
Source: Harmonizome dataset LINCS L1000 CMAP Signatures of Differentially Expressed Genes for Small Molecules
Set type: small molecule perturbation
Association: gene-small molecule associations by differential expression of gene following small molecule perturbation
Measurement: gene expression by L1000 assay

Increased expression (123):
1060P11.3, A2M, ADGRL3, AHR, ALOX15B, ANPEP, ANXA1, AQP1, ARID5B, ASNS, ATF3, ATXN1, BCAM, BGN, BHLHE41, BMP2, BRINP3, C14orf132, C3AR1, CADM1, CASP1, CAV1, CAV2, CBS, CD24,
CD9, CDH13, CHI3L1, CITED2, CLC, CLU, CPE, DDIT3, DDIT4, DDX42, DEFA4, DENND1B, DEPP1, DNAJB1, EGLN3, EIF5A, EPAS1, FAIM, FEZ1, FGFR2, FHL1, FN1, FZD5, GEM, GPC3,
GRB7, H1-2, H2AC6, H2BC4, H3C10, HCAR3, HLA-DQA1, HMOX1, HNRNPH1, HSPA1A, HSPA6, HTRA1, ICAM2, IER5, IGFBP7, IL13RA1, IL17RB, JAG1, JUN, LGALS3, MAP3K7CL, MAPK1IP1L, MT1E, MT1F, MTSS1,
NFIL3, NLRP2, NTRK2, PADI2, PAPSS2, PDLIM1, PDZD2, PEG10, PELI1, PHLDA1, PLPP3, PLVAP, PTGER4, PTN, PXN, RAD51AP1, RAI14, RAMP1, RELB, RGCC, RGS2, RGS5, RHOB, ROBO1, S100P,
SAT1, SERPINA1, SGK1, SHB, SLC24A3, SNAI2, SNX13, SOCS2, STK38L, TES, TFDP2, TFRC, THBS1, TIPARP, TSC22D1, TSC22D3, TYROBP, VEGFA, VSNL1, VWF, XCL1, XIST, ZNF395

Decreased expression (83):
- EGR3 (early growth response 3)
- PARP1 (poly(ADP-ribose) polymerase 1)
- IMPA2 (inositol monophosphatase 2)
- LTF (lactotransferrin)
- TM9SF2 (transmembrane 9 superfamily member 2)
- GALNT2 (polypeptide N-acetylgalactosaminyltransferase 2)
- ADCY3 (adenylate cyclase 3)
- GOLM1 (golgi membrane protein 1)
- SORD (sorbitol dehydrogenase)
- SLC39A6 (solute carrier family 39 member 6)
- SLC9D1 (solute carrier family 9 member D1)
- ACAT1 (acetyl-CoA acetyltransferase 1)
- ANXA6 (annexin A6)
- ECI2 (enoyl-CoA delta isomerase 2)
- DDX3Y (DEAD-box helicase 3 Y-linked)
- SLC46A3 (solute carrier family 46 member 3)
- MARCKSL1 (MARCKS like 1)
- ME2 (malic enzyme 2)
- RXYLT1 (ribitol xylosyltransferase 1)
- LUC7L3 (LUC7 like 3 pre-mRNA splicing factor)
- TIMM13 (translocase of inner mitochondrial membrane 13)
- HSD17B10 (hydroxysteroid 17-beta dehydrogenase 10)
- CHSY1 (chondroitin sulfate synthase 1)
- MYCBP2 (MYC binding protein 2)
- USP7 (ubiquitin specific peptidase 7)
- ME1 (malic enzyme 1)
- PRKCB (protein kinase C beta)
- ADI1 (acireductone dioxygenase 1)
- PRDX1 (peroxiredoxin 1)
- RRP1B (ribosomal RNA processing 1B)
- RRS1 (regulator of ribosome synthesis 1)
- TBC1D4 (TBC1 domain family member 4)
- KRT10 (keratin 10)
- BST2 (bone marrow stromal cell antigen 2)
- ABCD3 (ATP binding cassette subfamily D member 3)
- CXCL1 (C-X-C motif chemokine ligand 1)
- PSCA (prostate stem cell antigen)
- EIF2S3 (eukaryotic translation initiation factor 2 subunit gamma)
- LAMC1 (laminin subunit gamma 1)
- ANKRD10 (ankyrin repeat domain 10)
- FKBP1A (FKBP prolyl isomerase 1A)
- PTDSS1 (phosphatidylserine synthase 1)
- RPA1 (replication protein A1)
- PPIF (peptidylprolyl isomerase F)
- URI1 (URI1 prefoldin like chaperone)
- TSLIG3A (tRNA splicing ligase complex subunit 3A)
- PTP4A2 (protein tyrosine phosphatase 4A2)
- CHPT1 (choline phosphotransferase 1)
- GALNT7 (polypeptide N-acetylgalactosaminyltransferase 7)
- PLXNC1 (plexin C1)
- PRKCD (protein kinase C delta)
- SACS (sacsin molecular chaperone)
- MYO6 (myosin VI)
- HOXC6 (homeobox C6)
- EIF4B (eukaryotic translation initiation factor 4B)
- ACSL5 (acyl-CoA synthetase long chain family member 5)
- CSTB (cystatin B)
- POLR2L (RNA polymerase II, I and III subunit L)
- C1GALT1C1 (C1GALT1 specific chaperone 1)
- ICMT (isoprenylcysteine carboxyl methyltransferase)
- SRPX (sushi repeat containing protein X-linked)
- YWHAB (tyrosine 3-monooxygenase/tryptophan 5-monooxygenase activation protein beta)
- RAB4A (RAB4A, member RAS oncogene family)
- LARP4 (La ribonucleoprotein 4)
- JCHAIN (joining chain of multimeric IgA and IgM)
- TFF1 (trefoil factor 1)
- ALCAM (activated leukocyte cell adhesion molecule)
- HS3ST1 (heparan sulfate-glucosamine 3-sulfotransferase 1)
- TLCD3A (TLC domain containing 3A)
- MTDH (metadherin)
- STOM (stomatin)
- JPT1 (Jupiter microtubule associated homolog 1)
- SRSF1 (serine and arginine rich splicing factor 1)
- RCAN1 (regulator of calcineurin 1)
- KIF14 (kinesin family member 14)
- M6PR (mannose-6-phosphate receptor, cation dependent)
- TCN1 (transcobalamin 1)
- DCN (decorin)
- SLC43A3 (solute carrier family 43 member 3)
- TSPAN3 (tetraspanin 3)
- TRAPPC3 (trafficking protein particle complex subunit 3)
- UBE3C (ubiquitin protein ligase E3C)
- NUP210 (nucleoporin 210)
